Organism: Homo sapiens
Source: Enrichr library LINCS L1000 Chem Pert
Set type: genes differentially expressed after treatment with a drug or compound
Resource: https://clue.io/

Up-regulated or higher (124):
ABCA1 ADAMTS8 ADGRL4 AGK AHNAK ANKRA2 APBA1 ARID4B ARMC6 ARPC2 ASB4 ASXL2 ATG9A ATP1B2 ATXN10 BIRC2 BMP10 C1orf56 C2orf68 C2orf72 CACNB2 CAPZA2 CASP1 CAV1 CCHCR1
CEP104 CLCN7 CLDN15 COL19A1 CREB3L1 CSPP1 CST6 CTBP2 CYP51A1 DCAF11 DEXI DNAI2 DPF2 DPT DPYSL4 DYNC1LI2 EBF2 EHD2 EPS15 FERMT2 GLI2 GSDME HACL2 HEBP1 HK1
HLF HLTF HMG20B HNF4A HOXA11 HSPG2 HTR5A HUNK HUS1 IFT81 IGHM IGKC IL16 INF2 ING1 ITGA2B ITGB1 ITPK1 JPT2 KCNJ12 KCNMA1 KIF18B KLK3 LAMP2 LDOC1
LIMCH1 LMO4 LOX LSM14A MAPKBP1 MELK NEU2 NOP14-AS1 NQO2 NR0B2 NR2E3 NRXN2 NUP42 OLFML2B PATJ PATZ1 PGRMC1 PHGDH PIGF PKLR PKP3 PLPBP PPP2R5A PRC1 PROM1
PTPRB PVALB PVR QTRT2 RAB3GAP1 RACGAP1 RAD50 RFPL2 SERPINE1 SHTN1 SLC35F2 SQLE STUB1 SYNRG TAF1A TAF6 TALDO1 TANC2 TAPBPL TGFB3 TSPAN4 WFDC8 WSB1 ZNF329

Down-regulated or lower (158):
ALPG EIF5A ANK2 RPS6KA1 RAB11B CYP4B1 CLEC7A EVA1B FGF14 DGKE HK3 CD209 CD7 CAPZB APMAP GOLPH3L ARHGAP33 B3GAT1 COASY ARNT2 B3GALT1 RAB27A EPHB2 SHB CDC34
CALM1 ZNF783 C6orf62 ELAVL1 CIB2 DUSP1 AGPAT3 CCHCR1 FGF9 UTP25 RETREG2 HLA-DRA CYB5R4 FGA ARMH3 INPP5D TPD52L2 CADM3 ZSCAN12 AGPAT4 CDX4 USP14 HDGFL3 TM9SF3 CSNK1G1
FPR1 ZNHIT2 ACTN4 SLC25A16 HDAC4 DPY19L2P2 VPS28 ASAP3 GJB3 ZSCAN5A JADE2 CHIC2 FOXF1 TPM1 BRCA2 PRG4 MAP4K4 CLASP2 RRP8 ATP2C1 CASKIN2 BAX DMP1 TNFRSF21 CRY2
AKT3 CERS2 ABCA5 STIP1 ALDH4A1 CYP1A1 FADS1 CCDC33 CASP2 ARHGAP25 GADD45A PARP2 TMEM230 CDC14B CD33 ACTL8 FAM163A NFKB2 ZNHIT3 CREM CCDC40 FCAR ZSCAN2 HDAC2 WDR26
ABCA6 WDR83OS NR1H2 FASTKD2 KNOP1 GALR3 ZNF79 EPB41L1 ASF1B DUSP7 CD81 ACRV1 PLOD3 MFNG TOR1A ZSCAN18 CEP83 EGR4 CALM3 MISP FAM120A ADAM20 DIDO1 GABRA4 CLN3
PYGL CPNE6 CYP4A11 CLEC1B CEBPD CAPNS1 CALML5 TP53 CTSS FER1L4 ABR ALDOA TRIB1 FMO2 B4GALT3 ZDHHC6 ST6GALNAC2 CD3E PPP2R3C BBS7 ADIPOR2 DBI HPRT1 HPN FERMT2
APBB2 CD47 PSMA7 ZNHIT6 FLJ11292 THAP11 FN1 FGFR2

Gene list: CPC014 A549 24H-s1003-10.0
